Organism: Homo sapiens
Source: Harmonizome dataset NIBR DRUG-seq U2OS MoA Box Gene Expression Profiles
Set type: drug perturbation
Association: gene-drug perturbation associations by differential expression of gene following drug perturbation
Measurement: gene expression by RNA-seq

Increased expression (1):
ZNF596

Decreased expression (2):
- CHORDC1 (cysteine and histidine rich domain containing 1)
- CASKIN2 (CASK interacting protein 2)

Gene set: BB-65-SY95_0.01uM
Dose=0.01uM, 4-fluoro-N-(4-sulfamoylphenyl)benzenesulfonamide, Carbonic anhydrase inhibitor targeting CA1, CA2 (Novartis, 743904)
Link: https://pubchem.ncbi.nlm.nih.gov/compound/743904
